Organism: Homo sapiens
Source: Harmonizome dataset GEO Signatures of Differentially Expressed Genes for Viral Infections
Set type: virus perturbation
Association: gene-virus associations by differential expression of gene following viral infection
Measurement: gene expression by microarray

Increased expression (300):
DAZAP1, EXOSC6, DUSP1, NDST2, USP18, TNFRSF14, USP32P2, METAP2, JMJD4, RHPN1, PHACTR2, PARP10, POLM, MOSMO, TSPAN17, VPS13C, ACAP1, DEGS1, HYI, USP6NL, NAE1, REV3L, BMPR1A, ERICH1, FOS,
FAM53C, RRN3P1, BTN2A2, ANXA9, SLC27A3, POLR3C, CEACAM19, HS3ST1, RBM3, SMG1P1, CCDC107, PGP, LOC100505771, GOLGA8IP, KCNC3, TMOD3, MIR22HG, CORO6, NUB1, LIN7B, IPPK, SPATA2L, QDPR, GSTT2, PSMB4,
ZNF233, DBIL5P2, HCG18, CD4, GBA1, TMEM175, PVRIG, YRDC, NHLRC3, TMED4, ZNF329, MRI1, TP53I3, ENTR1, OGFR, C19orf12, HECTD2, CERS4, CYB5R1, ZNF808, EGFL8, TSPYL2, HTRA2, MCM8, INO80B,
JUNB, EXOC8, RNF19A, VPS13D, DHRS12, CRYBB2P1, DNAJC27, LOC100132287, DND1, APOBEC3H, SMCR5, TLR5, MESP1, WDR97, BRICD5, DCUN1D3, MNMIP1, MYH14, HARS1, TPSG1, TIPARP, ZNF579, PGLS, HERC6, FAM209A,
TRIM41, TGIF1, KDM6A, NFIL3, USP41P, ZRSR2, ZNF18, FAM221B, NMT2, SENP7, SNRNP35, SLX1A-SULT1A3, PUS10, RCOR2, PPP3CC, GPCPD1, DECR2, TASOR2, CCT6A2P, LRRC8C, TMEM125, MCRIP1, DDX28, HLA-DRA, EXOC3L2,
CYP4V2, PGBDF, NCOA7, CRLF3, DTNBP1, SELENOP, B3GNT5, ARMC6, ZDHHC16, ANAPC4, TRABD, LGALS3BP, STAG3, FBXL8, PPIL2, METTL21A, GPC2, FIBP, CTNNB1, GOLGA8S, SPEG, CYREN, CDPF1, RASD1, CARD19,
C1QTNF5, MXRA7, RFX5, CYP2B6, C15orf40, ZNF561, TMEM65, CCDC22, POLR3D, IFFO1, PLA2G15, ALDH1A3, GET3, DPP7, PTPN12, LMO3, GTF2IRD2, CENATAC, FAM241B, GADD45B, SIRT6, BFAR, RAX2, TRPT1, ZDBF2,
XAF1, ARFIP2, VMP1, COL27A1, TOB1, ZSWIM6, DNAJB1, SOCS3, HLA-DPB1, PTP4A1, ZBTB24, TPT1-AS1, BCAS4, CD55, ZNF208, RNMT, ZNF583, TRMT44, KRT6B, ETV3, DLGAP1-AS2, MYL5, CLDN15, MAEA, FUT6,
NCKAP5L, CHKB, LUC7L, IQSEC2, SINHCAF, NR4A1, C16orf95, BACC1, B3GLCT, NADSYN1, DNAJC9, INSYN1, RNF139, FBXO17, RHBDD3, SF3A2, LOC286254, MIMS1, BANK1, PAIP1, LOC100506476, SNCAIP-AS3, CBR3, PIN1, LRRC47,
INO80E, TOE1, ZNF284, PPM1D, KRTAP1-3, ZNF207, DNAJC24, TBC1D10B, MAPK8, ENO3, MINDY1, TBCB, BLOC1S4, MICB, DCAF8, BTBD18, SEC16B, CHADL, IRF3, BTNL2, RNF19B, CEBPD, SPOUT1, CFAP418, FNBP1L,
POU5F1, LINC01590, TSEN54, LRP12, ABTB1, GABARAP, TMEM129, ZMYM2, LMCD1, RASSF4, BCL10, POM121L8P, CFL2, DDX20, SYNRG, SENP3, BEND5, MIR210HG, PATZ1, GBA1LP, GRIN2D, OFD1, CRYBB2, ZNF280A, COPG2,
AAR2, ANO8, ENTPD2, HBEGF, FOXC1, NCK2, STK11IP, DNAJC18, MET, TMEM98, RPL23AP82, PIGL, SPATA20, SMIM3, CCDC57, DHRSX, TDG, UBOX5, GPR62, DKFZP586B0319, ITIH4, CLCF1, AP3S2, LRFN1, ITGB1BP2

Decreased expression (300):
ZNF554, PPP2R5E, NME6, SLC4A1AP, NOP9, KIF5B, BRF2, PELO, TM9SF2, NCBP1, TRAPPC4, CDK12, NVL, MTPN, DHDDS, ZNF271P, BCAP31, NDUFV2, PAFAH1B2, DARS2, DAP3, ATP6V1E2, TARS2, SPCS1, TBC1D20,
TAPT1, SIAH1, H2AJ, HRAS, OTUB1, YME1L1, XBP1, SEC61B, SSR2, PSPN, PLEKHH1, ETF1, CCDC51, TSPAN5, RNF146, CCDC77, MTFR1, MCCC2, EPRS1, CDC42BPA, DFFA, CCNY, PELI1, RTRAF, LMAN2,
TUBG1, EDEM3, CPOX, TRIP12, TNPO1, EIF1AD, CIAO2B, BORCS6, ZNF235, PUDP, FCF1, XPOT, USO1, CLASP2, ATP6V0A2, ARHGEF3, LDHB, GNL3, KDM4C, OCIAD1, PDRG1, CFDP1, LAS1L, KRAS, KLHL7,
UTP20, DDX21, PCSK9, CCDC50, MFAP3, FBXO45, ATP6V1G1, CDH12, CLK4, UBE2G1, C8orf33, OMA1, MTRNR2L6, GBP4, TALDO1, RGMB, BNIP3L, RBM28, TOR1AIP1, SLC39A11, ATF5, MOCOS, AP4B1, NSRP1, PLA2G12A,
ZNF721, PREPL, NLK, TIGD1, GOSR2, GTF2E1, COQ10B, RAB14, BRIP1, UGT1A6, NIBAN1, STRAP, BRI3BP, ACSL3, GSTP1, SLC35E3, SLF2, ARPP19, BPIFA1, SEC23IP, ARL8B, BCOR, OSBPL11, PSMA5, BTBD10,
HAPSTR1, OSBPL1A, SMPDL3A, POLR2G, CRCP, SLC40A1, TAF2, UGGT1, TAF13, VPS33A, AAGAB, HDAC2, PARS2, PURB, RMND5A, GPX1, LNPK, ELOVL6, PTGR1, RAB1A, SQOR, CUL4A, HSPA4, UBQLN1, PIP5K1B,
MRPS6, HDHD5-AS1, RWDD2A, EYA3, ZKSCAN5, OTUD1, CTR9, PLEKHB2, ZBTB34, BLOC1S6, ZMAT2, XXYLT1, LYPLA1, IBTK, CHRNE, SYNJ2BP, CDK8, PEX12, TRMT112, LDAH, SH3GLB1, IMPACT, HDHD2, FUBP3, KLHL8,
MTX2, RARS1, SPG21, METTL4, LOC154761, C17orf75, MINDY2, MTMR9, SLC35D1, WASL, SEPTIN6, CAHM, LOC401127, MTPAP, PROS1, GNB5, TAOK3, MTUS1, TMEM50A, NOP16, CDV3, GAR1, DEDD2, EXOC3-AS1, CLCN3,
GINM1, POLR2D, PPP2R2A, HDGF, HACD3, FAM3C, NUDT5, ORMDL1, BRAP, AKR1E2, WDCP, TMED2, RAP2C, EARS2, C9orf78, ARCN1, UBE2MP1, AIRIM, LPAR3, SLC35B1, UPF3B, PM20D2, DDOST, ZNF26, C19orf25,
H2BC7, LDAF1, ABHD3, ZNF766, HDLBP, ACTR3, NFE2L2, CLOCK, PRDX2, RAN, CHMP2A, DCTD, MVK, SNHG7, NARS2, ROCK1P1, SRPK2, NDUFAF1, TSPAN13, LOX, DCTN4, KIAA2013, BTBD3, PRXL2A, LAPTM4A,
KDELR2, YWHAZ, ZNF285, FHIT, TSFM, MRPL44, NAT10, LSM1, PTPN11, FAM114A1, WDR83, MIB1, LOC100147773, C5orf22, PSMB1, ZNF718, RNF216P1, ATG7, HM13, PUM3, ENTPD7, PNPT1, MOCS3, ANKIB1, SLC7A6OS,
DYNLRB1, ARRDC4, CLMB, RBFOX1, SAYSD1, SYTL5, DAPP1, MESD, ARPC5L, PSMD1, DNASE1, PPIF, CSTF3, TXNL4B, APC, NMNAT1, PIGX, GOLGA4, PANK2, LSG1, LRBA, CALM3, ZNF485, SLC35B3, SCP2

Gene set: SARS-CoV_24Hour_23935999_GSE47962
Study: GSE47962
Link: http://www.ncbi.nlm.nih.gov/geo/query/acc.cgi?acc=GSE47962
